# CPC015 HEPG2 6H-epirubicin hydrochloride-10.0

Organism: Homo sapiens
Source: Enrichr library LINCS L1000 Chem Pert
Set type: genes differentially expressed after treatment with a drug or compound
Resource: https://clue.io/

Up-regulated or higher (64):
- PIK3C3 (phosphatidylinositol 3-kinase catalytic subunit type 3)
- INF2 (inverted formin 2)
- ADI1 (acireductone dioxygenase 1)
- PPP1R7 (protein phosphatase 1 regulatory subunit 7)
- ASS1 (argininosuccinate synthase 1)
- HIC2 (HIC ZBTB transcriptional repressor 2)
- CBLL1 (Cbl proto-oncogene like 1)
- DYNC1LI2 (dynein cytoplasmic 1 light intermediate chain 2)
- ANGEL2 (angel homolog 2)
- SEC63 (SEC63 protein translocation regulator)
- SLC1A4 (solute carrier family 1 member 4)
- ZNF329 (zinc finger protein 329)
- ATP6V0E1 (ATPase H+ transporting V0 subunit e1)
- KCND2 (potassium voltage-gated channel subfamily D member 2)
- ATP8B2 (ATPase phospholipid transporting 8B2)
- NR3C2 (nuclear receptor subfamily 3 group C member 2)
- BLNK (B cell linker)
- ALMS1 (ALMS1 centrosome and basal body associated protein)
- POU4F3 (POU class 4 homeobox 3)
- KRT5 (keratin 5)
- BCKDHB (branched chain keto acid dehydrogenase E1 subunit beta)
- GZMK (granzyme K)
- TOR1AIP1 (torsin 1A interacting protein 1)
- CPNE6 (copine 6)
- MVB12B (multivesicular body subunit 12B)
- ICAM2 (intercellular adhesion molecule 2)
- DPT (dermatopontin)
- RIPOR1 (RHO family interacting cell polarization regulator 1)
- CHRNA2 (cholinergic receptor nicotinic alpha 2 subunit)
- ASB4 (ankyrin repeat and SOCS box containing 4)
- CPOX (coproporphyrinogen oxidase)
- ERG (ETS transcription factor ERG)
- KIF22 (kinesin family member 22)
- KAZN (kazrin, periplakin interacting protein)
- HCRTR2 (hypocretin receptor 2)
- MSX1 (msh homeobox 1)
- PATZ1 (POZ/BTB and AT hook containing zinc finger 1)
- CD4 (CD4 molecule)
- SGF29 (SAGA complex associated factor 29)
- OR10J1 (olfactory receptor family 10 subfamily J member 1)
- HTR3A (5-hydroxytryptamine receptor 3A)
- PRR16 (proline rich 16)
- PTMA (prothymosin alpha)
- ANGPT2 (angiopoietin 2)
- ARL4C (ARF like GTPase 4C)
- HESX1 (HESX homeobox 1)
- DNAH3 (dynein axonemal heavy chain 3)
- ASRGL1 (asparaginase and isoaspartyl peptidase 1)
- BLOC1S1 (biogenesis of lysosomal organelles complex 1 subunit 1)
- APOOL (apolipoprotein O like)
- CIB2 (calcium and integrin binding family member 2)
- ACOT9 (acyl-CoA thioesterase 9)
- DCUN1D4 (defective in cullin neddylation 1 domain containing 4)
- FEN1 (flap structure-specific endonuclease 1)
- LDLR (low density lipoprotein receptor)
- CHN1 (chimerin 1)
- NR0B2 (nuclear receptor subfamily 0 group B member 2)
- IGF2R (insulin like growth factor 2 receptor)
- BCAP29 (B cell receptor associated protein 29)
- ESR1 (estrogen receptor 1)
- DOCK2 (dedicator of cytokinesis 2)
- C6orf120 (chromosome 6 open reading frame 120)
- NR3C1 (nuclear receptor subfamily 3 group C member 1)
- ITGA8 (integrin subunit alpha 8)

Down-regulated or lower (95):
AASS, ABCA5, ADAMTS8, AGPAT4, ANGPTL2, ANKRA2, APAF1, APEH, AQP1, ARHGAP25, ARHGAP35, ARID5B, ATG9A, ATP2B3, ATP8B4, BEX4, BMP15, BNC2, BTG3, CACNA1I, CACNG4, CACNG5, CAPG, CARMIL1, CASP3,
CBX3, CEP164, CHD7, CHIC2, COL9A2, COPZ2, CREB3L1, CTRL, CYLD, DAXX, DDR2, DDX4, DHRS2, DKK3, DNAL4, DPYSL4, DR1, EED, EML3, ENDOU, FAM149B1, FBXL12, FLJ42627, GNAT1, GP2,
HDGFL3, HHEX, HROB, HSPH1, ICAM1, ICAM3, IGHM, IPO13, JADE2, JPT2, KCNS3, KIF14, KIF5C, KLHL21, MELK, MNAT1, NALF2, NNT, NPAT, NRG1, OSGIN1, OXA1L, PKP1, PLSCR2, PLXDC1,
PLXNA1, POU5F1P4, PPP1R17, REEP5, RNASEH2A, RPL18, SERPINA6, SGCB, SH3BP5, SIKE1, SLC22A1, SLC25A13, SLC29A1, SLC3A2, SPEN, SRC, SSTR3, TERF2IP, USP14, ZNF586
